Organism: Homo sapiens
Source: ChEA3 benchmark signatures
Content: genes that go up after a single transcription factor is knocked out, knocked down or overexpressed (GEO study)

Genes (253):
AARS1, ABCA2, ABCC5, ABHD2, ACTN4, ADAR, AGRN, AHCYL1, AHNAK, AKAP1, AKT2, AMD1, ANKRD11, APLP2, ARF1, ARF4, ARFGEF3, ARHGEF26, ARL6IP5, ASMTL, ASNS, ASPH, ATF3, ATF4, ATN1,
ATP1A1, B2M, B4GALT5, BIRC6, BRD2, BSDC1, BST2, CALCOCO2, CALR, CAPN2, CBFA2T2, CDC42BPB, CDK1, CDKN1A, CELF1, CELSR2, CFAP69, CFB, CHD3, CHPT1, CLDN12, CLSTN1, CNOT1, COPA, CP,
CSNK1A1, DDR1, DDX60, DEGS1, DYNC1H1, EFNA5, EHF, ELF3, EPB41, EPPK1, EXOC7, EXTL3, F11R, FAM162A, FAT1, FCGBP, FN1, FNBP4, FNDC3A, GABARAPL1, GANAB, GDF15, GET4, GLUL, GNG5,
GNPTAB, GOLGA2P7, GOLGA8A, GPT2, GSDMB, GSTM3, GTF2H2C, GTPBP1, H1-0, H2AZ1, H3-3B, HELZ2, HERC5, HERPUD1, HINT3, HLA-A, HLA-B, HLA-C, HLA-E, HLTF, HMGA1, HSPA1B, HSPA5, HSPA9, IDH2,
IFI27, IFI44, IFI44L, IFI6, IFIT1, IFIT2, IFIT3, IFITM1, IFITM3, IL6ST, ISG15, JUN, KIAA1191, KLC1, KMT2A, KMT2D, LAMC1, LENG8, LGALS3BP, LIG3, LIN7A, LPP, LRP11, LTBP4, MACROH2A1,
MAGEA2B, MAP1B, MAP2K2, MARS1, MAST2, MLEC, MLXIP, MMP15, MTA1, MTCH1, MYH7B, MYO6, NBPF15, NDST1, NECTIN2, NEFM, NKTR, NONO, NOTCH3, NPIPA1, NUFIP2, OAS1, OAS3, OASL, OGFR,
OGT, OS9, PARP10, PCK2, PCNX3, PDIA4, PER3, PGD, PI4KB, PIK3R2, PKD1, PKD1P1, PLAAT4, PLEKHB2, PLSCR1, PLXNB2, PML, POLR2A, PPP3CA, PRPS1, PRRC2B, PRUNE2, PTPN18, PTPRF, PTPRS,
RBM5, RDH10, RFX5, RIGI, RNF213, RNF40, RPL15, RPL28, RPS11, RPS19, RPS27, RRM2B, RSAD2, RTN3, SAR1A, SBF1, SDC4, SEC61A1, SERINC5, SETD5, SGSM2, SH3GLB2, SHISA5, SLC25A29, SLC25A36,
SLC31A1, SLC39A7, SLC44A1, SMG1, SMG5, SMN1, SNRNP200, SOD2, SORD, SPINT1, SQOR, SRGAP3, SRRM2, SRXN1, ST3GAL1, STAT1, STAT2, STAT3, TAOK2, TARBP1, TBC1D16, TFPI, THOC2, TMEM144, TMEM198B,
TMEM259, TMEM63A, TMEM63B, TNFRSF10B, TNPO2, TOM1L2, TUBA1A, TUBB2A, TUBB4B, UBC, UBE2H, UBE2L6, UBR4, UFL1, UPF1, WASF2, WDR26, WSB1, XBP1P1, ZBTB10, ZC3HAV1, ZKSCAN1, ZNF121, ZNF185, ZNF217,
ZNFX1, ZSWIM8, ZZEF1

Experiment: CTCF SIRNA LNCAP HUMAN GSE63487 RNASEQ UP
